Organism: Mus musculus
Source: Enrichr library Ligand Perturbations from GEO
Set type: genes differentially expressed after treatment with a ligand
Resource: http://www.ncbi.nlm.nih.gov/geo/

Up-regulated or higher (125):
3930401B19Rik, Morf4l1-ps1, Actb, Arhgdia, Arhgdib, Arpc2, Arsi, Atp5mc3, BC094435, Ccl25, Cd3g, Cd8b1, Cox19, Csnk1g2, Ctdsp1, Ctsl, Ddit4, Desi1, Eef1a1, Eef2, Eif5a, Erdr1x, Ero1a, Etfb, Fam107b,
Fau, Fkbp5, Fth1, Fus, Gapdh, Gas6, Gm12481, Gm12508, Gm16374, Ubb-ps, Gm4076, Gm8225, H2az1, Hba-a2, Hbb-b1, Hectd1, H2ac23, Hmga1b, Hnrnpul1, Il17rb, Lck, Lgals9, Limd2, LOC100503055, LOC100504949,
LOC381765, LOC665506, Lsp1, Pwwp3a, Myo18a, Ndufb8, Nol6, Nsg2, Nudcd3, Oaz1, Pfn1, Gpi1, Pom121, Ppia, Prkcq, Psap, Psmb2, Psmb9, Ptbp1, Ptma, Ptms, Rac1, Rack1, Rbm3, Rcsd1,
Rpl17-ps10, Rpl19, Rpl23, Rpl28, Rpl3, Rpl31-ps12, Rpl31-ps17, Rpl38, Rpl41, Rpl5, Rpl8, Rplp0, Rplp1, Rplp2, Rps16-ps2, Rps17, Rps2, Rps26, Rps28, Rps29, Rps4x, Rps5, Rps6-ps4, Rpsa, Ruvbl2,
Satb1, Septin9, Serinc3, Slc25a3, Slc38a1, Spats2, Sqstm1, Ssna1, Stmn1, Tbxa2r, Tcrb-J, Trgv3, Tmem131, Tpt1, Trav9d-3, Tsc22d3, Tuba1b, Tubb5, Uba52, Utp3, Vars1, Wasf2, Wee1, Chchd2l2, Zfp36l2

Down-regulated or lower (475):
Cdc42, Stk38, Fkbp1a, Uba2, Suclg1, Ndufa13, Lamtor5, Ly6a, Myl6, Kdm3a, Eif3g, Tspan3, Psma3, Actl6a, Snx3, Ube2n, Nabp1, Nudt5, B2m, Nop10, Vasp, Chtop, Prkar1a, Hmox2, Dnaja1,
H3f5, Sdf2, Med10, Rab5if, Klhl9, Hspd1, Maz, Atp6v1f, Cdca7, Rpl36, Tfdp1, Mat2b, Gm5805, Rps27l, Eno1b, Spcs2, Ppid, Ndufa3, Cd74, Ap3s1, Spcs1, Eif3d, Rps10, Chchd2, Ddah2,
Mycbp2, Gm6402, Eif1b, Ppp1r8, Actn4, S100a10, Ndufc1, Rhoa, Cbx4, Rpl7, Gm10268, Rpl13a, Cycs, Pnrc2, Rps7, Ccng2, H2-L, Atp5mk, Stard7, Ccl21a, Rbm7, Sumo1, Nup153, Mad2l1, Lyz1,
Pfdn6, Zranb2, Rpl34, Rsrp1, Dnajb1, Txndc12, AI504432, Cct3, Sft2d1, Atp5me, Gpx1, Abi1, Gm13363, Cstb, Atl2, Tcea1, Rag2, Dck, Ctbp1, Stk26, Rps20, Scd2, H3f3a, Tcl1b3, Ube2d1,
Gng10, Nherf1, Srrt, Tmsb10, Rtraf, Sirt7, Nptn, Pisd, Mrfap1, Mcts1, Smc4, Crip1, Snrnp27, Ywhaq, Gm10221, Psma6, Ube2d3, Ndufc2, Cops9, Elovl5, Id3, Rpl18, Cnot1, Rps15a, Pank3,
Sdha, Hnrnpu, Srsf1, Sf3b3, Sar1b, Ndufv2, Hspa8, Gm10269, Rps25, Hnrnpc, Rpl22l1, Tipin, Selenoh, Rpl27, Actr3, Gm9790, Morf4l2, E430024C06RIK, Cox6b1, Akr1a1, Atp5mj, Rpl36al, Cep20, Impdh2, Mob4,
Psmd14, Top1, Ube2a, Psma2, Ezh2, Rpl37rt, Metap2, Nudt21, Eif3i, Sec11c, Psenen, Hspe1, Arpc3, Uqcrh, Pdcd5, Ndufb11, Lrrc42, Atp6v0e, Dek, Tmx1, Cox6c, Ltb, Btg1, Dtymk, Sdhb,
Hspa1b, H2-Eb1, Arln, Akr1b1, Trat1, Psma7, H2bc4, Kdg4, Cyc1, Tkt, Calm1, Calm2, Atp6v1g1, Mrpl32, Ube2e1, Cat, Oser1, Selenot, Vdac3, Lyz2, Polr2k, Dbi, Scand1, Bcl11b, Ndufa8,
Cacybp, Ldha, Atg3, Ndufs5, Gm13430, Ube2b, Hsp90ab1, Gm5526, Tomm5, Ankrd44, H2-T23, Ndufb4, GM20253, Ciao2a, Psmc4, Smarcd2, Lrwd1, Tmem176b, Ndfip1, Srsf7, Srp14, D030056L22Rik, U2af1, Elavl1, Ankrd10,
Nxf1, Sptssa, Prdx1, Rpl27a, Mrpl23, Arpc5, Mrpl22, Hmgcs1, Ahsa1, Micos10, Cstf2t, Mrpl24, Cct8, Lbr, Rbbp7, Ostc, Trp53inp1, Ubr5, Ndufb6, Rpl17-ps9, Ndufb5, Psmc3, Cd52, Atf1, Ciao2b,
Ndufb9, Cyrib, Pdcd6, Eef1e1, Gdi2, Pitpna, Hsp90aa1, Syvn1, Rpl39, Wdr83os, Zbtb2, Tomm20, Zbtb18, Sumo2, GM19420, Gnb2, Nap1l1, Med30, Tsc22d4, Edem1, Rpl14, Septin7, Sem1, Gng5, Cct2,
M6pr, RAB1, Clns1a, Itm2b, Adh5, Psmc2, Npm1, Rassf1, Clta, Dynll1, Sap18b, Ppp1cb, Mbnl1, Cops3, Hat1, Prdx2, Mien1, Ran, Ddx39a, Fabp5, GM3601, Jund, Sub1, Rbmxl1, Pnp,
Rps12, Itm2a, Rps27a, Hells, BC017643, Vim, Cox4i1, Srsf5, Tor4a, Nup160, Pam16, E2f8, Ube2v1, Snrpc, Vbp1, Ablim1, Mrpl18, Rgcc, Rpl36a, Topbp1, Cggbp1, Grpel1, Rag1, Sqle, Ddx5,
Uqcrb, Rpl22, Fh1, Hint1, Slc38a2, Dstn, Mrpl39, S100a8, Dnpep, Snrpe, Cpne1, BC031181, Tuba1a, Rps27rt, Adcy6, Rad21, Eif1, Rpa3, Hnrnpa3, Ndufa7, Gzma, Copa, Tnks2, Itk, Uqcrc1,
Rap1b, Idi1, Dut, Ddx39b, Eef1b2, Rpl21, Sf3b4, Hdac1, Snrpa, Ywhae, Chordc1, Csrp1, LOC100503721, Itgb2, LOC100048552, Rps19, Atp5mf, Inpp5j, Gm12191, Hspa5, Dnajb9, Cdca4, Dmac1, Taf9, Phf5a,
Uqcrfs1, Xlr4c, Dera, Clk1, Eif3k, Hnrnpa2b1, Vps4b, Trim59, Uqcrc2, Rgs14, Hnrnpf, Shisa5, S100a11, Cdc42se1, Immp1l, Ppp1cc, Kpna2, Cd24a, Matr3, Rap1a, Chchd1, Kansl2, Nutf2-ps1, Myl12a, Sec23b,
Hnrnph2, Cct6a, Magoh, Csnk2b, Gbp8, Capza1, Cyb5a, Lgals1, Snu13, Cop1, Ndufb3, Pcbp1, Srm, Eif4a2, Bcap31, Gm11847, Rnf145, Glyr1, Ppp1ca, Gm3150, Mrpl30, Tgtp1, Srsf3, Ifi47, Hsph1,
Picalm, Cnn2, Yipf5, Gmnn, Atp5pb, Edf1, Rps11, Srgn, Slbp, Cmpk1, Pclaf, Dynlrb1, Hsp90b1, Ccr9, Kat6a, Tbata, Stag2, Ctss, Stk17b, Gm6788, Ngdn, Selenof, Mndal, Psmb6, Atp5pf,
Dhx15, Ms4a6b, Cdk2ap1, Fen1, Pbdc1, Akirin1, Tra2b, Sh3bgrl3, Chic2, Calr, Pdcd10, Psma4, Sucla2, Gimap6, Dock2, Selenop, Rps13, Snrpg, Selenok, Btg2, Hmgn1, Gpx4, Egr1, Hmgn2-ps1, Ube2d2a

Gene list: 17beta-estradiol_mouse_thymus_GDS1275_ligand:271
Study: GDS1275
